Gene set: Ac010789 Microrna-432-3P Zeb1 Β-Catenin GSE158445 1
Species: Homo sapiens
Database: Enrichr library RNAseq Automatic GEO Signatures Human
Study: GSE158445
Set type: genes differentially expressed between conditions of a GEO RNA-seq study

Up-regulated or higher (250):
TCEA1P2, GK5, EIF5, HGSNAT, MVD, LSM4, DGKD, TNK2, GPX1, PRKCSH, ULK1, CASP9, SDC1, MYO19, NPNT, ITPRIPL2, DHFR, LY6K, DAZAP1, SUMO2, HMGB1, ATP11A, TPD52L2, TCF3, TRIB3,
KPNB1, ZDHHC18, BICD2, ENTPD4, TGFBR1, IER2, FSTL4, MAD2L1, XRCC2, CDK16, KRT7, CHLSN, ENSA, CTPS1, PPT1, MCF2L, TM4SF1, CCT5, PPIP5K2, DDHD2, LTBP1, ACVR2B, FAM216A, ECE1, PCNX3,
TPD52, PEA15, SORD, RAD23A, ISCA1, PSMD8, IDI1, PCSK9, YWHAB, TUBB, HSDL2, GDI1, SLC25A1, WIPF1, MVK, KCTD15, PLEKHA2, MRPL49, HSPD1, PTPRJ, DHX37, AD000671.6, MSL1, MFSD12, GOLM1,
MFN1, ELK4, EPDR1, NCS1, NUDC, PODXL, MTSS2, FDPS, SNRPA1, PIP4K2B, FNBP1, PROSER1, ALPI, POLR2D, TLE5, ENO1, STX12, DENR, NUF2, PODXL2, DLG5, LONP1, TULP4, PPM1F, THAP12,
HSD17B12, CCND1, LPCAT1, NGRN, KLHDC3, OGFR, CDC25A, SOD1, UNC45A, ACO2, CYP1B1, PRDX4, PPAT, YAP1, MMP24, XYLT2, TUBA1B, LPL, CBFB, EIF3C, STAG3L2, GFPT1, SPTBN2, RAN, RANGAP1,
SLC6A8, CCN1, ARHGAP19, C2CD2, AFAP1, UBE3A, P4HA1, NFE2L1, TOMM34, TTF2, PCCB, PGAP6, CTSB, CKS1B, ATP9A, FSTL3, UBE3C, L1CAM, ZDHHC16, BIRC5, MICAL3, PAFAH1B1, TNFRSF12A, MICA, PAPSS2,
PM20D2, SMG1P3, TUBA1C, STX2, SALL4, B4GALT4, ADAM15, SETD7, PCSK6, TMEM41B, SLCO1B7, CSE1L, BEGAIN, DDI2, UBP1, CENPV, PSAT1, SLC25A16, GALNT2, LAS1L, MAPKAPK3, GANAB, HMGCS1, KDM2B, FDFT1,
ANXA6, SLC7A2, MASTL, CCDC86, DCAF7, SLC30A1, PLCXD1, CYP51A1, PER3, VPS26C, NUP155, ERO1A, SLC25A22, NOLC1, OPA1, AP2B1, ARK2N, ME1, COL4A1, PAQR5, MZT1, MYO10, MAZ, FGFRL1, SPDYE11,
G3BP2, CTNNAL1, HSP90AA1, SCD, RGS19, ICMT, SC5D, ANKRD52, GINS2, AGO2, DENND5A, CLPTM1L, DCP2, YBX1, LDHA, AXL, SCML2, MESD, MED13, RAC1, AK2, EIF5A, DDAH1, CEP20, BLM,
IGFBP4, ZDHHC7, SMS, NDUFS2, WBP11, PHGDH, PAFAH1B2, LPP, SHLD2, TPM4, STARD4, ZFYVE21, CARNMT1, FKBP14, MMAB, PTPN11, MYBL2, FASN, RRM2, SUPT16H, SERPINE1, CASP7, LDLR, CNTRL, ERCC2

Down-regulated or lower (250):
ABCC1 ABCC3 ABCC5 ABHD2 AC234582.1 AHCYL1 AHNAK2 AHR AKAP12 AKR1B1 AKT3 AL513122.2 AMMECR1 ANKRD9 ANO6 ARID5B ATG3 ATP6V1A B4GAT1 BASP1 BCL6 BIN1 BLTP2 BNIP3L BST2
BTF3L4 C11orf58 C1R C3 CA5B CBX1 CCN3 CCNA2 CD59 CDC42SE2 CDK6 CDKN1A CEBPB CEMIP2 CERK CERS6 CGA CHD9 CHMP4B CLIC4 CLSTN1 CMTM6 CNNM3 COL15A1 COL4A5
CORO1C CPSF7 CTSA CUL1 CXXC1 CYB5R3 CYBRD1 DDOST DLG1 DRAM1 DTD1 DTX3L DUSP16 E2F1 ECM1 EEA1 EEF1A1 EEF1G EEF2 EFCAB14 EIF3K EIF3L EIF4B EIF4EBP2 EIF4G3
ELF3 ELP1 EOGT EPN1 ESPN ESRRA EXOC6B FADS1 FAF1 FAM13B FAT1 FOLR1 GABRE GDE1 GDF11 GDF15 GLO1 GLUL GNB1 GP1BB GPATCH4 GPBP1L1 GPR180 GRINA GRN
GTF2E2 GUK1 HECTD3 HIF1A HIPK2 HIPK3 HLA-C HNRNPF HYCC1 IER5 IGBP1 IL6ST INIP JADE2 KIAA1191 KIF13A KIF3B KLF13 LAMB2 LIMA1 LMO7 LPGAT1 LRP11 LRRC8A LRRFIP1
MAP1A MAP3K5 MECP2 MET MFHAS1 MGAT5 MLLT6 MR1 MRPL18 MTA2 MTUS1 MUC16 MVP NCEH1 NCOA3 NCOA6 NIPA1 NKRF NPEPPS OLFML2A OLR1 OS9 OXA1L PABPC1 PAIP1
PAM PARP14 PBX1 PBXIP1 PDE2A PDIA4 PDLIM5 PEBP1 PGM2L1 PHF20 PLOD1 PPP1R10 PRDX1 PRPF4 PTGFRN PTPN14 RAB11FIP5 RAB6A RABEP1 RAP2B RAPGEF2 RDH11 RETREG3 RHOBTB1 RIC1
RNF149 RNF182 RNMT RP11-466H18.1 RPL11 RPL13 RPL13A RPL26 RPL3 RPS29 RPS4X RPS6KB1 SACK1A SCARA5 SEC23A SELENON SELENOT SESN3 SFXN3 SKAP2 SLC19A2 SLC25A24 SLC31A1 SLC35D2 SLC39A10
SLC6A6 SLFN5 SMARCC1 SNRPN SNX25 SOAT1 SOD2 SPINK13 SPRING1 SPTLC1 SPTLC2 SRP14 SRPRA SSR3 STAT5A STAT5B STEAP3 SYNM SYNPO TAOK3 TBC1D2 TGFBR2 TLE1 TMEM106C TPR
TPT1 TRAFD1 TRIM25 TRUB2 TSHZ2 TSLIG3A TULP3 TXNDC11 TXNRD1 UBAP2 UBE2Q2 UGP2 USP33 USP47 UXS1 VSIR WARS1 WIPF2 WWTR1 ZDHHC9 ZFHX3 ZMAT3 ZMIZ1 ZMYND11 ZNFX1
